Organism: Homo sapiens
Source: Harmonizome dataset Tahoe Therapeutics Tahoe 100M Perturbation Atlas
Set type: drug perturbation
Association: gene-drug perturbation associations by differential expression of gene following drug perturbation
Measurement: gene expression by RNA-seq

Increased expression (100):
- MYH9 (myosin heavy chain 9)
- NDRG1 (N-myc downstream regulated 1)
- APOL1 (apolipoprotein L1)
- IGFBP3 (insulin like growth factor binding protein 3)
- LOC112694756 (uncharaterized LOC112694756)
- HLA-B (major histocompatibility complex, class I, B)
- HLA-A (major histocompatibility complex, class I, A)
- SLC2A1 (solute carrier family 2 member 1)
- SMAD3 (SMAD family member 3)
- TMSB4X (thymosin beta 4 X-linked)
- TNIP1 (TNFAIP3 interacting protein 1)
- PFKFB3 (6-phosphofructo-2-kinase/fructose-2,6-biphosphatase 3)
- TGM2 (transglutaminase 2)
- PLAU (plasminogen activator, urokinase)
- HLA-C (major histocompatibility complex, class I, C)
- VEGFA (vascular endothelial growth factor A)
- APP (amyloid beta precursor protein)
- B2M (beta-2-microglobulin)
- PTTG1IP (PTTG1 interacting protein)
- PLEC (plectin)
- HNRNPA1 (heterogeneous nuclear ribonucleoprotein A1)
- KRT8 (keratin 8)
- GPRC5A (G protein-coupled receptor class C group 5 member A)
- LAMB3 (laminin subunit beta 3)
- FHIP1A (FHF complex subunit HOOK interacting protein 1A)
- PGK1 (phosphoglycerate kinase 1)
- APLP2 (amyloid beta precursor like protein 2)
- PPARD (peroxisome proliferator activated receptor delta)
- ANXA11 (annexin A11)
- SEMA4B (semaphorin 4B)
- APOL2 (apolipoprotein L2)
- FLNB (filamin B)
- RPL3 (ribosomal protein L3)
- SAMD4A (sterile alpha motif domain containing 4A)
- BACE2 (beta-secretase 2)
- EZR (ezrin)
- SRRM2 (serine/arginine repetitive matrix 2)
- ANKRD11 (ankyrin repeat domain 11)
- LASP1 (LIM and SH3 protein 1)
- PFKP (phosphofructokinase, platelet)
- PLAUR (plasminogen activator, urokinase receptor)
- HSP90AB1 (heat shock protein 90 alpha family class B member 1)
- OPTN (optineurin)
- AHNAK2 (AHNAK nucleoprotein 2)
- MACF1 (microtubule actin crosslinking factor 1)
- AKAP12 (A-kinase anchoring protein 12)
- NCOR2 (nuclear receptor corepressor 2)
- SLC5A3 (solute carrier family 5 member 3)
- QSOX1 (quiescin sulfhydryl oxidase 1)
- NIBAN2 (niban apoptosis regulator 2)
- HPCAL1 (hippocalcin like 1)
- NFKBIZ (NFKB inhibitor zeta)
- NONO (non-POU domain containing octamer binding)
- BCL2L1 (BCL2 like 1)
- KRT19 (keratin 19)
- KIRREL1 (kirre like nephrin family adhesion molecule 1)
- GRB10 (growth factor receptor bound protein 10)
- RBPJ (recombination signal binding protein for immunoglobulin kappa J region)
- PRPF38B (pre-mRNA processing factor 38B)
- F3 (coagulation factor III, tissue factor)
- CIB1 (calcium and integrin binding 1)
- MCL1 (MCL1 apoptosis regulator, BCL2 family member)
- ACTG1 (actin gamma 1)
- BNIP3 (BCL2 interacting protein 3)
- ITGA3 (integrin subunit alpha 3)
- ADAM8 (ADAM metallopeptidase domain 8)
- HSPG2 (heparan sulfate proteoglycan 2)
- EEF2 (eukaryotic translation elongation factor 2)
- NUMA1 (nuclear mitotic apparatus protein 1)
- TMEM51 (transmembrane protein 51)
- HRNR (hornerin)
- MED15 (mediator complex subunit 15)
- CEP250 (centrosomal protein 250)
- ENO1 (enolase 1)
- CD74 (CD74 molecule)
- JUN (Jun proto-oncogene, AP-1 transcription factor subunit)
- CMIP (c-Maf inducing protein)
- ESYT2 (extended synaptotagmin 2)
- SPAG9 (sperm associated antigen 9)
- HSPA8 (heat shock protein family A (Hsp70) member 8)
- FOSL1 (FOS like 1, AP-1 transcription factor subunit)
- MXD1 (MAX dimerization protein 1)
- RPL4 (ribosomal protein L4)
- BRD2 (bromodomain containing 2)
- PKM (pyruvate kinase M1/2)
- LDHA (lactate dehydrogenase A)
- SEMA7A (semaphorin 7A (JohnMiltonHagen blood group))
- FLNA (filamin A)
- TINAGL1 (tubulointerstitial nephritis antigen like 1)
- DOCK5 (dedicator of cytokinesis 5)
- INSIG2 (insulin induced gene 2)
- HLA-E (major histocompatibility complex, class I, E)
- WDR45B (WD repeat domain 45B)
- CLMN (calmin)
- AKAP13 (A-kinase anchoring protein 13)
- MUC1 (mucin 1, cell surface associated)
- CAP1 (cyclase associated actin cytoskeleton regulatory protein 1)
- CNOT12 (CCR4-NOT transcription complex subunit 12)
- BCL9L (BCL9 like)
- SEPTIN9 (septin 9)

Decreased expression (100):
GAPDH, HSPA5, HSP90B1, CD55, ANXA2, ALCAM, PTMA, TPT1, PDIA3, HMGA1, TM4SF1, MMP7, FUT8, FTL, ZSWIM6, CANX, RAB1A, GNAS, RPLP1, H1-0, WSB1, PDE4D, AHNAK, DTNA, EFNA5,
DSG2, HIF1A, LMO7, COXFA4L3, AP3B1, TXNIP, IER3, NUCKS1, ARHGAP26, PARP14, ITGA6, EREG, TMEM263, TOP1, MAP1B, PDIA4, RTN4, EPS8, IFI16, STAU1, VIM, SLC7A11, PARD3, COG5, CCNI,
RPS24, ARID4B, BZW1, GARS1, DCBLD2, LRBA, KDM5B, PDIA6, ARHGAP12, NRP1, RAB3GAP1, DDX60L, TMEM123, IRF2BP2, LY6E, NRG3, SLC38A1, YME1L1, RPS25, CXCL8, RPL19, INPP4B, MBNL1, KYNU, ARL6IP1,
COPB2, ITGB1, EIF2A, NFE2L2, GPHN, RICTOR, NEK7, NABP1, SH3KBP1, GOLGA4, SEC24A, NT5C2, SLC12A2, SLC6A14, SYNE2, USP34, RPS6, PCDH7, PPIB, TCEA1, MT1X, GLS2, LMAN1, SP100, CATSPERB

Gene set: Fumaric acid_CFPAC-1
Fumaric acid perturbation in CFPAC-1 cell line (Tahoe Therapeutics)
